AKT1_knockdown_43_GSE12291
Homo sapiens, Enrichr library Kinase Perturbations from GEO

Study: GSE12291
Set type: genes differentially expressed after knockdown, knockout, mutation or overexpression of the named gene
Resource: http://www.ncbi.nlm.nih.gov/geo/

Up-regulated or higher (300):
ADCY2, MS4A14, LRCH4, GLRX3, KCNMA1, PTAR1, MYO1F, IP6K2, PAQR6, AP5M1, TRIM14, SMURF1, KLHL2, SYN3, KIF16B, HAUS5, ITGA8, ATP1A1, KLC1, MORC1, PTK2, ATP8B4, GRK6, PRRT2, SLC49A3,
LPAR4, BEST1, LINC00446, UGGT2, EIF2B2, STXBP5, FLOT2, NFATC4, USP53, UPK3A, RRP9, COL25A1, CTNND1, RPH3AL, ESYT2, MICOS10, RASGEF1B, EGF, ANO7, AGO3, CIMAP1C, MTIF2, MTM1, ABL1, MAP2K5,
TPPP, ZNF275, PLXDC2, EDN3, ALOX12B, CCNYL1, LSAMP, EFNA3, IGSF11, CRIP2, RNLS, FAR2, ZNF445, PROSER1, FGF1, LONRF2, CDK19, EAF2, DNHD1, FBXO15, LRRC77P, UBAP2L, SPATA25, HIP1R, STRAP,
CYP19A1, ZDHHC23, WDR11, TNIK, ENTPD7, SREK1, KATNAL2, LHX4, SLC35G2, EMG1, WDR5, BCKDHB, ANTXR2, DCAF6, CAND2, AVL9, PTGER3, CCR7, LCA5, ADRB1, MTFMT, LDB2, METAP1, KIFC3, TLR4,
BICD1, ENTREP1, ACSS2, LALBA, GABPB2, EIF1B, ANKMY2, PITX2, MUM1, CTSG, CNTNAP5, RASL12, PAK3, DOCK5, PARD3, USP31, FEZ1, DOCK9, ARHGAP21, SMCHD1, GRM2, DIP2A, LRBA, KANSL1, SLC30A4,
MKX, TOLLIP, SPG7, CIT, NCAM1, PTGDR, SLC29A4, SYT17, SBF2, ALDH1B1, SOCS3, C21orf91, FBXW11, ZDHHC18, COPRS, SLC22A2, TEX13A, SLC12A2, CKM, LRRC24, PICALM, DMGDH, TKFC, RIMS3, APBA2,
KDSR, TP73, RFX4, SLC4A5, PTPRB, TPRG1, IGF1R, POLR2A, LDB1, RCOR1, SF3A3, MOB3B, SCUBE3, USP15, SCNM1, ERICH3, ATP10A, SNX27, TFG, TBATA, GBP1, B3GNT5, KDM4B, RFX3, CCDST,
CSMD3, JDP2, MTUS1, CD59, PCP2, FYN, RBM23, STK4, GLB1L2, PBX1, BTRC, NLRX1, HSPA9, KASH5, LOC101927411, ECT2, GARNL3, LENG1, MICAL2, DNM2, GALK2, RNF139-DT, MLLT3, QPCT, FAM53C,
CCDC88C, PPP2R2B, ATAD1, PRPSAP2, CFAP298, SLC9B1, MFAP3L, SLC23A2, ELAPOR2, RGS10, OSBPL10, FGF14, CLP1, RTP4, ROPN1, TRIM3, AP3B2, ZNF599, FBXO38, KCNV2, FAAH, ADAT2, PRPF38B, CDC42EP2, INSL6,
RASA1, NFATC1, CHCHD6, ANP32B, LYPLAL1, METTL27, CCDC74B, CPNE8, ANTXR1, RBBP8NL, DEDD2, RNF180, CACNA2D1, CSRNP1, GPKOW, AGPAT4, CCNL1, RPS6KA4, FAM227B, PALMD, RUNX1, IP6K1, CDKN2C, PRSS12, IKBIP,
NPAS2, SLC34A1, PHLDA1, CCN5, PTPRC, TMF1, SARNP, SLC24A3, RSU1, NBEAL2, GABRG2, LETM1, GRIK4, SF3B4, SRP19, TBC1D19, N4BP3, RS1, DDX39B, CDCA2, BRWD3, CPPED1, SIX5, GRHL2, PCNX1,
HDAC4, PPIP5K1, USP9Y, DYNC1I1, RARRES1, ARHGAP32, LRRC47, SERHL2, PCSK7, PES1, MRPS30, RFC1, PAXX, DOP1B, GTF2IRD1, LIN9, GOSR2, LMF1, NR2C1, TCL1B, GPR137B, LSR, RAB40A, LYN, GRM8

Down-regulated or lower (300):
NET1, HMGXB4, PITPNC1, EFL1, ADCY5, ASIC2, TYR, ACP1, CAMSAP1, GAREM1, CCDC148, CENPN, EBF1, EPHA5, PDE7A, C14orf93, RBMS1, SMARCA1, SGPP2, PLAAT1, ALKBH3, LRATD2, NEXMIF, LRRC61, NCKAP1L,
PEAK1, CPSF6, TNPO2, AANAT, DOCK3, MTPN, CCDC93, SGCD, TSLIG3A, DOCK6, PIKFYVE, LOC100133315, SPARCL1, DNMBP, TTC17, NSMCE2, DIP2B, CDK14, EPAS1, ZNF740, LINC01206, CD58, SDR42E1, ATF6, TSSK6,
C18orf54, CDH11, FBXO36, NACAD, YARS1, RUMY4, ELFN1, SAXO1, IFIH1, SPHK1, C1orf21, TBC1D9B, EPC1, STK3, CCDC12, IGF1, AHDC1, VSTM2L, MTRF1, MAT2B, MRPS28, TPCN1, KIF6, CDK5RAP2, UBE3C,
FRMD5, SRA1, PPHLN1, CSDC2, PYM1, NEDD9, ARGFX, PRSS37, KDM5C, ADAMTSL3, ITGB2, JMJD4, CHD4, FOXP4, RALGAPA1, SEPTIN11, CMSS1, FYB1, SLC23A3, PTPDC1, AATF, EFNA5, FGD6, EGR1, NR3C1,
ZNF827, PCGF3, KCNK10, CYTH3, GPR162, CCDC27, ALDH1L1, GSK3B, PLXNA1, HOXD9, HS2ST1, TRIP10, LAMC1, RPP14, TBX15, IMPDH1, ROBO2, KIF5A, BBS9, MAD1L1, SCLY, DHX8, AKAP9, ACSS1, COL6A3,
SLC5A12, ANP32A, AKAP10, UBXN4, RALYL, TLCD4, TMEM33, PHIP, IRAK1BP1, RALGAPB, DCLK1, ROM1, ZNF106, ABLIM2, TUBE1, DYNC1H1, NELFA, HYCC2, STEAP1, PI4KA, SOX7, PTPRN2, REXO4, ADK, PRDM5,
PSMD9, ADAMTS12, RBP4, RPL10A, CTC1, LINC02693, ABCG8, MCTP2, AGER, SNX20, IFNLR1, CCDC200, MPP7, AOPEP, SERTAD4, NSG2, LZTR1, RASA3, PTGR1, SYNE2, MMS22L, SLC35C1, GALNT5, CALD1, UNC79,
PLXNC1, JPT2, THY1, THG1L, ITGBL1, PRDM10, NRP1, XRCC4, RORA, SLC1A2, DLG1, C17orf67, GABRB2, PAK6, AKAP13, ITCH, TMEM117, DMAC1, SLC1A4, KCND2, RGP1, SEMA4F, MIB2, CDHR1, FMNL2,
RHOBTB1, WDR27, CTPS2, GRPR, PYGL, DENND1A, CREBRF, NRN1, ZMYM2, COL4A2, AGAP1, CDH2, NCAPD3, ZNF555, BCAT1, PABPN1, CAPN13, LINC01588, ASXL1, FANCI, UBASH3B, ABCC4, PHACTR4, C2CD3, KCNQ3,
LINC00645, PTDSS1, SRPRB, KIF2A, KIF17, TMEM255A, INPP4A, SLX1B, PHLDB2, LPAR1, IKBKB, VCAN, NUP214, ALOX5, DDX3X, RGMB, TRPA1, ARHGAP24, GSG1, FLVCR1-DT, DRC11, MAP7, SH3D19, TUT7, ORC4,
DST, B3GALT2, AFF3, COL26A1, AGMO, MYL1, LCN12, FOXN3, SF1, HIPK4, TCF4, PAX3, PTPN3, TLE4, TBCE, GALNT15, VPS18, SLC43A2, INTS6, ZBED4, ITGA6, VGLL4, ZSCAN2, GTPBP10, GATA5,
AGAP3, KNDC1, PRH2, ETV6, CPXM2, NUP210, MLH3, RASAL3, UFL1, PPP2R5C, ACADM, RHOD, FMO2, MAPK10, NIBAN1, LMCD1, ZNF284, SUB1, ZBTB7A, AMER2, MVB12B, NFIA, RHNO1, SOCS6, RPUSD4
